Organism: Homo sapiens
Source: Enrichr library LINCS L1000 Chem Pert
Set type: genes differentially expressed after treatment with a drug or compound
Resource: https://clue.io/

Up-regulated or higher (74):
ABHD6, ACADL, ACKR4, AHCYL2, ALDH3A2, ALOX5AP, ANAPC5, AP3B1, APOA1, ARHGAP33, ARHGAP35, ATP5F1D, ATP6V0A1, BCL2, CALCRL, CALU, CAPN10, CD164, CDC45, CDK16, CHD8, CNOT7, CNPY3, COCH, CYP51A1,
DCAF11, DDX31, DTNA, EID1, EN1, EPHA3, EPS8, GYG2, HAVCR1, ICA1, ID3, ID4, IGF2R, IGFALS, IGHD, IMPDH1, INPP5D, ITIH4, KAT8, KIF22, KRT4, MEAK7, MFNG, NEU2, NFIB,
NOX4, NPAS2, NR0B1, NR2E3, NRP1, NRXN1, PMP22, POU3F2, PPFIBP2, PPIA, PPP6R1, PSG1, RASA1, RRP12, RTN3, SEC63, SH3BP5, VAMP1, ZNF783, ZNF787, ZNF79, ZNHIT2, ZNHIT3, ZNHIT6

Down-regulated or lower (55):
- ACHE (acetylcholinesterase (Yt blood group))
- ACTB (actin beta)
- AOAH (acyloxyacyl hydrolase)
- ARIH2 (ariadne RBR E3 ubiquitin protein ligase 2)
- ASGR2 (asialoglycoprotein receptor 2)
- ATRN (attractin)
- BABAM2 (BRISC and BRCA1 A complex member 2)
- CACNB2 (calcium voltage-gated channel auxiliary subunit beta 2)
- CD209 (CD209 molecule)
- CENPC (centromere protein C)
- CEP83 (centrosomal protein 83)
- CGREF1 (cell growth regulator with EF-hand domain 1)
- CHIC2 (cysteine rich hydrophobic domain 2)
- CHMP6 (charged multivesicular body protein 6)
- CNDP2 (carnosine dipeptidase 2)
- CNOT4 (CCR4-NOT transcription complex subunit 4)
- CTSD (cathepsin D)
- CUL4B (cullin 4B)
- CYLD (CYLD lysine 63 deubiquitinase)
- DAXX (death domain associated protein)
- DENR (density regulated re-initiation and release factor)
- DGKI (diacylglycerol kinase iota)
- DHRS2 (dehydrogenase/reductase 2)
- DIAPH1 (diaphanous related formin 1)
- DPF2 (double PHD fingers 2)
- EHD1 (EH domain containing 1)
- EML3 (EMAP like 3)
- EPRS1 (glutamyl-prolyl-tRNA synthetase 1)
- FBXL6 (F-box and leucine rich repeat protein 6)
- FBXW7 (F-box and WD repeat domain containing 7)
- FKBP4 (FKBP prolyl isomerase 4)
- GDI2 (GDP dissociation inhibitor 2)
- GNPDA1 (glucosamine-6-phosphate deaminase 1)
- GP9 (glycoprotein IX platelet)
- GPATCH8 (G-patch domain containing 8)
- GUCY1B1 (guanylate cyclase 1 soluble subunit beta 1)
- GZMB (granzyme B)
- HFE (homeostatic iron regulator)
- HLF (HLF transcription factor, PAR bZIP family member)
- HLTF (helicase like transcription factor)
- HOXD10 (homeobox D10)
- ICAM3 (intercellular adhesion molecule 3)
- IGHM (immunoglobulin heavy constant mu)
- IQGAP1 (IQ motif containing GTPase activating protein 1)
- KLHL21 (kelch like family member 21)
- ME2 (malic enzyme 2)
- NIT1 (nitrilase 1)
- NOSIP (nitric oxide synthase interacting protein)
- PLEKHM1 (pleckstrin homology and RUN domain containing M1)
- PTK2B (protein tyrosine kinase 2 beta)
- SLC25A14 (solute carrier family 25 member 14)
- SMC1A (structural maintenance of chromosomes 1A)
- SOX11 (SRY-box transcription factor 11)
- YIF1B (Yip1 interacting factor homolog B, membrane trafficking protein)
- ZNF586 (zinc finger protein 586)

Gene set: CPC006 HEC108 6H-BRD-K49371609-0.09
